Organism: Homo sapiens
Source: Enrichr library Sciplex Drug Perturbation Signatures 2025
Set type: genes differentially expressed after treatment with a drug or compound
Resource: https://jaspar.elixir.no/

Up-regulated or higher (498):
BRWD3, WASL, GAREM1, ACSF2, PERP, ERG28, TRIM44, PLD3, CTSH, ORAI2, RPL18, ARFGEF3, MUSK, PTRH2, ZNF652, OSBPL9, KLHL5, STAT1, SH3PXD2B, MARCKSL1, JAZF1, SUCO, LOC102724023, MARCHF2, TNFAIP8,
KCTD10, PALLD, LYPD6B, CEACAM5, HIPK2, AK8, SPTSSA, CDK14, FHIT, ZNF397, TRIO, SRGAP2B, KRT18, TXNIP, ARAP2, AAK1, SFTPA2, CDC42EP4, ABHD17B, GSK3B, CEACAM6, SLCO3A1, NPTXR, VMP1, VCL,
SAMHD1, MAP3K20, LRRFIP1, TGFB2, PIAS1, PKP1, TMSB10, CAVIN1, CSTPP1, CD24, SUPT3H, BCAS1, TLK1, MAN2C1, ZFP36L2, FKBP5, KYNU, RAPGEF5, CCZ1B, ICA1L, FLNA, TSPAN14, KRT8, TEX14, MDK,
CORO2A, NHS, KRT81, PLS1, ADGRE5, RLF, CSRP1, DCLK1, CRABP2, ID3, PDXDC1, GFPT1, CCNYL1, MFGE8, N4BP3, SBF2, MYO1B, BCAS4, DLGAP4, SLC25A12, MTHFR, NAV1, AHNAK2, RAB31, GON4L,
ACER3, THRB, RNF13, CACNB4, CRKL, MAGED1, CASD1, PTPN13, ATP2C2, BACE2, TTPAL, TNIK, CLU, ATXN7, SNX14, PRXL2A, ANKIB1, AFF1, UNC13B, PTPN12, SMAD5, STXBP1, EPS8, RSL1D1, DNAJC15,
PLCH1, MLXIP, CPNE4, SETD5, CECR2, ZNF516, KMT2E, BEND7, KIDINS220, AQP3, ENTREP2, SHC4, RPS6KA3, TIMP3, KIAA0319, DOCK5, MAP1B, ACTG1, NAV2, MARCHF10, GDPD1, PSME4, BMERB1, SLC1A1, RAB3B,
MEX3A, RAP1GAP2, ARL15, MARCKS, CYTH3, SELENOF, ABLIM1, INVS, S100A9, ASAP3, SLC38A1, RSL24D1, CDC42BPB, ABCG1, MORF4L2, DSPP, GPRC5A, LIMA1, GALNT6, SNTB2, SSR1, MRC2, ABTB2, KSR1, TMEM135,
PDLIM5, BLTP1, FGFR2, POTEF, RPS6KA5, STX2, EGLN3, AK4, RNF223, PPM1E, SMARCD3, FBLIM1, FN1, UBL3, CEP112, EEF1A2, ARPC1B, TMSB4X, CCDC83, SEC31A, MLLT3, ACOX1, PRICKLE2, TACSTD2, MYO5A,
RBM47, ELL2, TMEM117, CORO1C, DENND2C, RABGAP1L, FTO, GPR137B, IDH2, TSLIG1, SYT12, PLIN3, LDHD, RAB11FIP1, CEMIP2, CAMK1D, PPP1R9A, ZMYM4, TUT7, EPPK1, JUP, GAB2, DSCAM, KRT10, GARNL3,
PREX1, SLC4A7, S100A14, BCOR, UGCG, ZBTB20, KIF5C, SLC2A14, VEZF1, GRINA, SLC16A2, KYAT1, TANC2, SOX4, ZNF91, RBMS1, TPM4, SLC11A2, ARPIN-AP3S2, PYGL, CCDC112, SHB, IER5, MYADM, NMNAT2,
PGCKA1, WDR47, MAPKAPK2, ROBO1, UBE2H, HSPB1, DNAH14, ADGRL1, C1D, NAPEPLD, STAT6, PCDHB16, CCN5, ZMYND8, YEATS2, LNX1, TTBK2, RAB29, TBC1D14, SPTBN1, USP33, B4GALT5, STARD10, IDS, XKR6,
RCOR1, KCNMA1, ARID5B, POLG2, PABPC1, EIF2AK2, CDH15, S100A10, GPR157, BABAM2, SCD, USP3, MYH9, PARPBP, LPIN1, L1CAM, SAMD9, RIMS2, OLFM2, ARHGAP12, MARCHF1, RPS6KC1, BBS9, TUSC3, DDX3X,
DAPK2, SGCG, SAMD12, ADCY5, RNF114, TES, ABHD17C, CNN2, TTC28, ELOVL6, LMNA, MATN3, PTPRK, DPEP2, SLC9A1, PTGR1, VAV3, CPSF7, S100P, MGST1, CDPF1, DOC2A, SLC6A14, ZBTB46, LMTK3,
CALML5, TSC22D2, ZFC3H1, SLC7A5, NOVA1, CD109, XYLT1, HSH2D, FOXN3, AKAP1, TXNRD1, PAPSS2, TGFB1, KIAA1217, EMCN, ENAH, CEBPB, RORA, AUTS2, NMD3, NME7, RHPN2, ADIPOR2, CAAP1, COL5A1,
ZKSCAN1, TNFRSF21, NOTCH2, SYNJ2BP, ZNF217, CLIP2, PNKD, SEMA3B, STK39, CADPS2, BASP1, KRT19, ERRFI1, GRHL1, NCOA3, MORF4L1, HIP1, CCDC47, NIBAN2, ADGRV1, SECISBP2L, CHST11, IGF2BP2, CD44, CYP24A1,
TRIM2, ZNF738, FYN, SCARB2, SEL1L3, EXOC6B, VDR, PAWR, CLDN4, GSE1, AP2S1, POLR2L, EVI5, KDM6A, HERC4, SEMA4B, NEDD9, HIF1A, DOCK3, SLC4A8, ZNF385A, GNB5, NT5C2, BCL2L11, EPS15,
SLC38A2, RNFT2, MIPOL1, PHLDB2, UBAP1, DGKD, NOC2L, MYO9A, UBE2E2, THEM4, ZNFX1, HACD3, B4GALT1, FAXDC2, NFIA, BMP7, PPP2R2A, TUBA1A, PROSER2, MGP, IL1RAPL2, EPAS1, FAR1, PLSCR1, PUM1,
TPST1, IER3, SYDE2, AREG, PLEKHG1, SCGB1D1, CLMN, LITAF, KDM5B, METAP2, DEGS1, PADI3, KPNA3, DDIT4, SPPL2A, PRKCH, FOXP1, TAOK3, MGLL, EXTL3, CRACD, MARCHF7, DST, TSPAN5, PLEKHH2,
ABCA12, FSCN1, PSPC1, PHF21A, PTPRN2, NR6A1, ABCC1, CRTAC1, VAC14, MAPK10, ITGAV, C5AR2, KLF7, COBLL1, ANKRD27, KIF13B, SLC9A7, BRAF, ATXN1, KRT80, LOXL2, EIF4B, DMD, NPTN, ACACA,
SBNO1, MED13L, USP9X, ATP2B4, SP100, IGFBP2, MAML2, ANKH, NBPF14, NEBL, WDR20, DFFA, PRKG1, MYH14, RGS9BP, ZNF277, IL4R, HS6ST2, IRS1, RFX2, NFASC, SLC37A3, ZFYVE1

Down-regulated or lower (499):
MED13, CFDP1, FAU, HNRNPF, PRPF38B, PHIP, RPS19, DCDC2, CCDC170, TOP1, GTF2I, VPS13B, MCM4, PBX1, TAF15, TMED10, FBXL17, COP1, SLC7A2, QKI, BRCA2, RPL13A, AGR2, SMARCC1, MTDH,
SUMF1, HS3ST3A1, ARSG, PIGU, LMAN2, NFIB, PDZRN3, HEATR5B, IMMP2L, ENOSF1, KPNA6, RNF216, CD63, LYPD6, SERINC3, MSH2, ESYT1, ABR, STRBP, ELOF1, PSMD6, H2AC6, YWHAE, FREM2, HELZ,
FARS2, GPC6, P4HB, LARP4B, MLEC, PMEPA1, RPL30, PPDPF, HAT1, CLDN7, ERBIN, EIF4G3, ASXL2, EDF1, PIP5K1A, YAP1, BSG, PPP3CA, DHTKD1, SOS1, RGS6, CELSR2, UBE4B, MIS18BP1, RPL23A,
THSD4, MACROD2, UBR3, RMND1, KMT5B, XBP1, USP34, DDAH1, RBM39, CMTM4, MYOF, TP53, MARK3, HM13, RPN2, ZFR, NCKAP5, CHCHD2, PUS7, LMBR1, DOCK1, TRIM56, SPIDR, RAB14, MON2,
ANKRD17, ECHS1, TOM1L2, NUP153, STRN3, CENPP, CLTC, NBEAL1, CLSTN2, ITGB5, CNKSR3, RTN4RL1, RB1, LSM14A, SUCLG2, HEATR6, CHCHD3, PPP1R13B, NAALADL2, RPS27A, HECTD1, NCOR1, DCAF7, NOS1AP, DIAPH3,
ADRM1, NR3C1, GREB1, RPL37A, PTMA, PTPRA, SCAPER, DYNC2I2, RERG, ABHD2, KDM3B, NCAPG2, KAT6B, RPS9, EEF1D, RBM15, BRI3BP, ZNF106, RNASE12, STARD13, GNAS, MACROD1, SENP5, TUBB, CHD1,
VPS13A, SLC25A1, NCOA2, GMPS, FANCI, BRIP1, PITPNC1, TPI1, NEK7, RPS29, RSF1, KMT2C, BRK1, ATP5MC1, MALRD1, PPP2R5E, INO80D, UBC, GPATCH2, SIPA1L1, TUBA1B, MBTD1, CLPTM1, GLCCI1, NR2F2,
TRPS1, FBXW11, STC2, HS6ST3, CTCF, ERBB3, RPL27A, SEZ6L2, TMEM150C, LRP1B, HDGF, RPS5, RPS11, MCM3AP, SLF2, SKA2, TMCC1, CSE1L, JARID2, VPS72, GRN, TRIP12, CORO1B, ZNF148, ATG7,
SCUBE2, AOPEP, NHSL1, DIAPH1, ERGIC3, CALCR, NRP1, RPL15, VAV2, PTPRF, ANP32B, RPS21, NPLOC4, RABL6, PDXK, TMPRSS4, RPS3, CADM1, PARD6B, VPS53, PATJ, GMDS, RPSA, CDT1, PIK3R1,
HMGB1, PLXDC2, TAPBP, ZFHX3, SULF2, PLCB1, MCM7, GLG1, ATP2B1, TUFM, PKN2, IGFBP4, SLC2A1, KMT2A, NPDC1, SLC39A11, SMIM44, NECAB1, ANKRD28, BIRC6, LRP10, LY6E, LLGL2, UBXN4, DYRK1A,
FGF12, ADNP, METTL16, PA2G4, EXOC4, HNRNPC, JAK2, XPO1, SEPTIN9, LPP, TMTC2, ALCAM, BTBD7, PHC3, NUMA1, RPS17, SCAF11, TBL1XR1, TPT1, DNASE2, PPP1CA, HSP90AB1, MROH1, CCND1, CCAR1,
AGAP1, SSR2, BMPR1A, RPL7A, GOLGB1, INO80, IQGAP1, IGFBP5, PRKD2, MYO5C, SVIL, CACNG4, FANCA, ITPRID2, RPS15, HDLBP, ZNF638, MKI67, NUP107, CSDE1, FANCC, BCL2, SYAP1, COX8A, PRR11,
EIF4G1, VAPB, TFF1, DDB2, APP, VTI1A, SEPTIN6, TRIM33, OPA3, ENO1, RPLP0, APPBP2, RACK1, PSMB5, PARD3, RANBP17, FCHSD2, LOC112694756, R3HDM2, SETD2, POLA1, ZRANB3, FAF1, ATXN7L1, NPEPPS,
ARIH1, LGALS3BP, NSD1, FDPS, ELAPOR1, SETDB1, NPAS3, RPL19, MGAT5, CHD4, RPL8, SRRM2, NIPBL, ARID1A, FKBP4, ARB2A, MAP3K2, CTNND2, CEP350, NCAM2, RPRD2, PPM1G, NECTIN2, TBC1D5, SYNE2,
KPNB1, PAN3, RPL10A, SLC9A2, BMPR2, MAN2A1, YWHAB, RPLP2, EPS15L1, RABGAP1, ABHD12, CXXC5, SF3B3, TOP6BL, RAD51B, CHD9, ESR1, DHCR7, ARFGEF2, TNPO3, SLC39A6, COX6C, TRIM37, GOLGA2, ARFGEF1,
RHOBTB3, HNRNPUL1, PKP4, BPTF, BCAP31, TMX1, GNAQ, MLPH, RPLP1, RANBP9, AKAP9, FHIP1A, FLNB, APBB2, MAVS, AVL9, ZER1, UBE2R2, THOC7, ECPAS, GPATCH8, NUP160, DIDO1, SDK1, HELLS,
TMEM164, DNM2, MAGI3, LONRF2, CPA6, RNF130, TRAPPC9, GFRA1, PBX3, NUCKS1, UBL4A, TNPO1, SLC24A3, CELSR1, SPINT2, BCAS3, PPIB, DNAJC5, ZBTB35, GNPDA1, CYBA, CDR2, LRBA, PARD3B, TET2,
NRCAM, STXBP5, ZMYM2, CHLSN, PRKDC, SACK1B, RPS6KB1, CCSER1, ATAD2, PKM, ZHX2, TPD52L1, REV3L, CAPZB, PTPRG, NFATC2IP, NRIP1, ZNF518A, WWOX, RPS6, NAP1L4, RPL14, IQANK1, RPL7L1, DDX6,
EHBP1, MAST4, SERBP1, MB21D2, ARPC2, TMBIM6, GRB2, EMP2, TNRC18, USP32, PDS5A, YY1, PPM1D, TRA2A, ADAMTS19, ATP5MF, PFN1, PPP6R3, EVL, METTL2A, COPE, ASH1L, ATXN2, IFITM3, JMJD1C,
MAML3, SRSF4, TMEM245, TRPM7, EIF3H, ITGB4, MRPL13, CALR, HSP90AA1, SIDT1, ERBB4, TLK2, CCNI, CMSS1, TBC1D9, RPS12, TET3, GATA3, GAPDH, ANKRD50, LARGE1, APRT, ATP6AP1, SET

Gene set: MCF7 TACEDINALINE 10UM 24H
